Organism: Homo sapiens
Source: Enrichr library LINCS L1000 Chem Pert
Set type: genes differentially expressed after treatment with a drug or compound
Resource: https://clue.io/

Up-regulated or higher (132):
ACTG1, ACTN2, AFF1, AK2, AKAP8L, AKAP9, AKR1B1, AP2S1, APBB2, APEH, APOE, APOO, AQP1, ARHGEF3, ASRGL1, AVEN, BAP1, BEX4, BSPRY, BTD, C11orf71, CBLL1, CBX3, CCDC25, CCDC59,
CCL25, CD4, CDH3, CEP72, CLN5, CNTN1, COQ8A, CPA2, CRTAP, CYLD, DAG1, DCLK1, DCTD, DDX28, DICER1, EPS8, ERG, FAIM, FAM234B, FBXL12, FLT1, FNBP1, FRS3, FSCN1, GADD45A,
GDI2, GFI1, GLP2R, GRM1, GYPA, HDGFL3, HLF, HNF4A, HNF4G, HNRNPA3, HSP90B1, HSPH1, HTR3A, ICAM3, IGFBP1, IGHM, IL22RA1, ITGB3, ITGB3BP, JUN, KCNMA1, KLHL21, KNL1, LOX, MAIP1,
MCOLN1, MELK, MNAT1, MPC2, MPIG6B, MVB12B, NOTCH1, NPAS1, NPBWR2, NPEPL1, NPHP4, NPRL3, NQO2, NR0B2, NR2F6, NREP, NUSAP1, PHGDH, PKIG, PLXNA1, PMP22, PMPCA, PNLIPRP2, PODNL1, PPP1R14B,
PRCP, PTK2B, PTMA, RARB, REEP4, RETREG2, REX1BD, RFC5, RFPL2, RHOV, RITA1, RNF167, RPA1, RPA2, RPL18, RREB1, SGSH, SLC22A1, SLC5A6, SOD2, SOX11, SPINK2, SQOR, ST3GAL6, STIMATE,
STXBP2, TRIM13, UBE2C, VCAM1, VWA7, ZC3H7B, ZNF586

Down-regulated or lower (87):
ABCC8, ADCY9, AMDHD2, APAF1, APBB2, APMAP, APOB, APPBP2, ARAP2, ARHGDIB, ARMC8, ASB1, ASIC3, ATP5MJ, ATP8B4, B3GALT1, BAD, BAHCC1, BCAR3, BCL6, BEND5, BHLHE40, BLMH, BNC2, C2CD2,
CA14, CAPNS1, CCDC33, CCDC40, CD164, CD47, CDC16, CDK16, CDKL5, CFLAR, CGGBP1, CHD3, CHL1, CHN2, CNIH1, COL4A6, COL5A1, COX7A2, COX7B, CRCT1, CTNND1, DAXX, DEGS1, DSP, EGFR,
EHMT1, ELK4, ELMO1, ENOPH1, ERAP1, FBXO38, FDFT1, FEZ2, GBE1, GFI1B, GLRX, GMPR2, GPATCH3, GPRASP3, H2BC8, HGF, HNRNPC, HROB, HS3ST1, IPO13, JADE2, JMJD6, KCNK5, LSR, NENF,
OGDH, OXCT1, PPIE, PSME2, PTGDS, RAC2, RPN1, SESN1, SNX11, STAT5B, TIMM17B, USP14

Set: CPC006 A549 6H-manumycin a-9.08
